Organism: Homo sapiens
Source: Enrichr library Kinase Perturbations from GEO
Set type: genes differentially expressed after knockdown, knockout, mutation or overexpression of the named gene
Resource: http://www.ncbi.nlm.nih.gov/geo/

Up-regulated or higher (300):
ABCC9, ABHD11, ABHD12, ABHD13, ACBD4, ANAPC2, ANKRD39, ANO10, AP3B1, APAF1, ARF5, ARHGAP35, ARHGDIA, ARHGEF3, ARL8A, ARPC4, ASCC2, ASRGL1, ATP6V1E1, ATP6V1F, AXIN1, BAG6, BAX, BBS4, BCL2L11,
BIRC2, BLMH, BLOC1S2, BNIP1, BRD9, C1S, C5, C6orf120, CAPN2, CAPZA1, CASC3, CBR1, CDC123, CDC42SE1, CDHR5, CENPO, CEP162, CFAP53, CFHR1, CFL1, CHMP2A, CHMP2B, CMTR1, CNP, COG1,
COMMD7, COMMD8, COMTD1, COPB1, CPAP, CRBN, CTDNEP1, CTNNB1, CUL1, CXXC1, CYB5R1, CYGB, CYP2U1, CYP4V2, CYP7B1, DBNL, DCTN5, DDX10, DDX41, DDX52, DEGS1, DENND5A, DLG1, DNASE1L1, DPM2,
DPY19L3, DYRK1A, EAPP, EBAG9, EEF1AKMT2, EEFSEC, ENPP5, ERMARD, EXOC3, EXOC7, EZH2, FAAP20, FBH1, FBRS, FBXW5, FIS1, FLAD1, FURIN, GAA, GALNT1, GBA1, GFUS, GLIPR1, GM2A, GNAI2,
GPI, GPS2, GPSM3, GSDMD, GSTP1, HEXB, HGS, HINT1, ICAM1, IFT74, IGSF5, IL18BP, ILK, INO80C, IRF9, IST1, JAK1, KAT5, KCTD5, KDM1A, KIAA1143, KMT2A, LANCL2, LAPTM4A, LCMT2,
LLPH, LPO, LRIF1, LRRC3, LRRC42, LY6E, MAN1C1, MARK3, MARVELD2, MBD1, MED12, MED19, MIER2, MOCOS, MPEG1, MRPL32, MRPL50, MTA2, NADSYN1, NAP1L4, NCLN, NECAP1, NFKB2, NFX1, NOP9,
NOSIP, NRL, NUDT13, NUP43, NVL, OSTM1, PAK4, PARP3, PGD, PGGHG, PHRF1, PIGK, PIP4P1, PIR, PKM, PLAC8, PLD2, PMPCA, POLR1G, POLR2G, POP7, PPM1D, PPP1R2, PPP1R26, PPP2R1A,
PPP4C, PRMT1, PRMT2, PRPS2, PRR14L, PSMB9, PSMC5, PSMD10, PSME2, PTGES2, PXN, RAB24, RAB29, RAB40C, RAMAC, RAP1B, RAPGEF2, RASA3, RBMS2, RCOR1, REEP3, REEP5, RELA, RHOB, RHOC,
RHOG, RHOT1, RNF113A, RNF115, RNF26, RNF31, RNF4, RNH1, RPP21, RRP36, RSBN1, RTP4, SAP30L, SAT1, SAV1, SEPHS1, SERPIND1, SERPING1, SF3A3, SFT2D2, SH3GL1, SHARPIN, SHC1, SHTN1, SIK2,
SIN3B, SKAP2, SKIC2, SLC30A9, SLC48A1, SLC50A1, SLIRP, SMAD1, SMC1A, SMIM12, SMPDL3A, SNRNP40, SNRPB, SNRPF, SOCS6, SOD3, SPTAN1, SRP72, SSBP4, SSRP1, STAMBP, STAT1, STAT5B, STAT6, STK24,
STOML2, STX4, STXBP2, SUMO2, SUPT5H, SYNGR2, TCIRG1, TEX10, TFE3, THUMPD1, TLR3, TMEM176B, TMEM192, TMEM238, TMX3, TNFRSF1A, TNKS2, TPP1, TRAPPC4, TRAPPC6B, TRIM21, TRIM26, TTI1, TUSC1, UBA7,
UBAC2, UBE2V1, UBR7, VBP1, VPS26B, VPS37C, VPS41, WBP1, WDR1, WDR33, WDR41, XRN2, YAE1, YTHDF3, ZDHHC6, ZFYVE26, ZMPSTE24, ZNF362, ZNF414, ZNF445, ZNF511, ZNF729, ZNF746, ZNF750, ZUP1

Down-regulated or lower (300):
AASDHPPT, ABCB11, ABCB6, ABHD17B, ABHD3, ACAD11, ACADM, ACADVL, ACVR1, ACY1, ADO, ADRA1B, AHCY, AHCYL1, AKAP1, ALDH5A1, ALDOB, AMFR, ANAPC5, ARCN1, ARHGAP6, ARIH1, ASNSD1, AUP1, AURKAIP1,
BAAT, BCAP31, BCKDHB, BLTP2, BNIP3, BRF2, BTF3L4, C1QBP, C22orf23, C8G, CACNA1H, CAMSAP1, CAPZA2, CARNMT1, CCDC166, CCNT1, CCT4, CD1D, CDC25A, CHCHD10, CHCHD2, CHMP3, CLCN3, CNIH4, COG6,
COPZ1, COX4I1, CPLANE2, CREB3L3, CSE1L, CSTF2, CTIF, CTSH, CYB5A, CYB5R4, CYC1, CYCS, DAG1, DCLRE1B, DDT, DHRS4, DLX4, DNAJB12, DNPEP, DOCK1, DOCK8, DPF1, DPYS, DUSP28, DYNC2H1,
DYNLT3, E2F8, ECI1, ECSIT, EEF1A1, EHHADH, EIF1AD, EIF1B, EIF2B1, EIF2S3, EIF3I, EIF5A, EMC10, EMC4, ENY2, EPN1, ERG, ERO1A, EXOSC5, FAM91A1, FBXO30, FBXO36, FIZ1, FLVCR1, FLYWCH1,
FOCAD, FYTTD1, GARS1, GCDH, GCSH, GDI2, GID8, GKN1, GLUL, GNG5, GNL2, GNMT, GNPAT, GPER1, GRIN2D, GSTK1, GTF3A, GXYLT1, HADHA, HAO1, HMGCS2, HNRNPAB, HPRT1, HSD17B4, HSD17B8,
HSPD1, HSPE1, HSPG2, IDE, IMPDH2, ISCA1, ISOC1, IYD, JMJD6, JTB, KAT2B, KBTBD7, KCMF1, KLHL7, KPTN, L3HYPDH, LACTB2, LAP3, LBR, LDLRAD3, LMBRD1, MACROD1, MAN1A1, MAP2K2, MAP2K3,
MAPK1, MAPKAP1, MAT1A, MBD2, MCUR1, MDH1, MMADHC, MOB4, MPV17L, MRPL4, MRPS18C, MRPS24, MTG1, N4BP1, NDUFA1, NDUFAF4, NDUFB11, NDUFB3, NDUFB5, NDUFB8, NDUFV2, NECTIN3, NEK7, NINJ1, NLGN3,
NOL10, NR1H2, NXPH3, OAZ1, PABPC4, PAICS, PANK3, PANK4, PCMTD1, PCNP, PCNX1, PDE3B, PDHA1, PDP2, PDPK1, PERP, PGRMC1, PGRMC2, PHAF1, PHYH, PHYKPL, PICK1, PKP4, PLCE1, PMPCB,
PNPLA8, POLR1D, POLR2H, POMGNT2, PON1, POR, PPDPF, PPP2R5B, PPP6C, PRKAB1, PRPS1, PSMB2, PSMB6, PSMG1, PTBP1, RAB3IP, RAP1A, REEP6, RHEB, RNF146, RNPEPL1, RPL5, RPL7, RPL7A, RPS2,
RPUSD1, S100A16, SCO1, SCP2, SCPEP1, SDHAF4, SDHC, SDHD, SEPHS2, SERF2, SH3GLB1, SH3YL1, SKP1, SLC18A1, SLC25A13, SLC25A16, SLC25A5, SLC35B4, SLC3A2, SLC4A4, SLC9A6, SMARCB1, SNX16, SPATA31F1, STK16,
STRAP, STX2, SUDS3, SUOX, SVIP, SYNJ2BP, TAPT1, TATDN1, TBCCD1, TFB2M, TFDP2, THAP12, TIMM13, TIMM17B, TIMM8A, TIPRL, TLX2, TMEM126A, TMEM216, TMEM38B, TMEM63A, TMPRSS6, TNPO3, TPI1, TSLIG2,
TXNDC17, TXNDC5, UBE2E2, UBLCP1, UQCRFS1, USF3, USP39, USP5, VKORC1, VPS26A, VPS35, VTI1B, XPNPEP1, YARS2, YBX3, ZBTB43, ZDHHC21, ZDHHC3, ZDHHC8, ZNF22, ZNF319, ZNF367, ZNF691, ZNF784, ZXDB

Gene list: TRIM24_knockout_299_GSE19675
Study: GSE19675
